MGS154 Human quad Ala expansion in PABPN1 OPMD v ctl PMID Unknown
Homo sapiens, Enrichr library SysMyo Muscle Gene Sets

Set type: genes differentially expressed in disease samples or models against controls
Resource: http://sys-myo.rhcloud.com/

Down-regulated or lower (18):
- ARMC1 (armadillo repeat containing 1)
- ART3 (ADP-ribosyltransferase 3 (inactive))
- CCNK (cyclin K)
- CHCHD2 (coiled-coil-helix-coiled-coil-helix domain containing 2)
- DHPS (deoxyhypusine synthase)
- FRMPD3 (FERM and PDZ domain containing 3)
- MAPKAPK3 (MAPK activated protein kinase 3)
- MRPL11 (mitochondrial ribosomal protein L11)
- RPL18A (ribosomal protein L18a)
- SAP18 (Sin3A associated protein 18)
- SELENBP1 (selenium binding protein 1)
- SLC37A4 (solute carrier family 37 member 4)
- SPDEF (SAM pointed domain containing ETS transcription factor)
- SPPL2A (signal peptide peptidase like 2A)
- SYNM (synemin)
- TBXAS1 (thromboxane A synthase 1)
- TSTD2 (thiosulfate sulfurtransferase like domain containing 2)
- TTC21B (tetratricopeptide repeat domain 21B)
